Organism: Homo sapiens
Source: Enrichr library LINCS L1000 Chem Pert
Set type: genes differentially expressed after treatment with a drug or compound
Resource: https://clue.io/

Up-regulated or higher (56):
- ABCB6 (ATP binding cassette subfamily B member 6 (LAN blood group))
- AFF1 (ALF transcription elongation factor 1)
- ANKRD26 (ankyrin repeat domain 26)
- ARHGAP19 (Rho GTPase activating protein 19)
- ATP2B4 (ATPase plasma membrane Ca2+ transporting 4)
- ATXN2L (ataxin 2 like)
- BABAM2 (BRISC and BRCA1 A complex member 2)
- CCKBR (cholecystokinin B receptor)
- CCND2 (cyclin D2)
- CXCL2 (C-X-C motif chemokine ligand 2)
- DECR2 (2,4-dienoyl-CoA reductase 2)
- DTX2 (deltex E3 ubiquitin ligase 2)
- FBLN5 (fibulin 5)
- FBXO9 (F-box protein 9)
- GOLGA1 (golgin A1)
- GUF1 (GTP binding elongation factor GUF1)
- HUNK (hormonally up-regulated Neu-associated kinase)
- HUS1 (HUS1 checkpoint clamp component)
- IL17RC (interleukin 17 receptor C)
- ITCH (itchy E3 ubiquitin protein ligase)
- ITGB1BP1 (integrin subunit beta 1 binding protein 1)
- ITM2B (integral membrane protein 2B)
- KAZALD1 (Kazal type serine peptidase inhibitor domain 1)
- KCNH4 (potassium voltage-gated channel subfamily H member 4)
- KCNJ12 (potassium inwardly rectifying channel subfamily J member 12)
- KIF18B (kinesin family member 18B)
- LMX1B (LIM homeobox transcription factor 1 beta)
- MRPL24 (mitochondrial ribosomal protein L24)
- MTCL1 (microtubule crosslinking factor 1)
- NFIB (nuclear factor I B)
- NPAS1 (neuronal PAS domain protein 1)
- NPM1 (nucleophosmin 1)
- NPM3 (nucleophosmin/nucleoplasmin 3)
- NRXN2 (neurexin 2)
- OGT (O-linked N-acetylglucosamine (GlcNAc) transferase)
- PAX4 (paired box 4)
- PLCE1 (phospholipase C epsilon 1)
- PPIC (peptidylprolyl isomerase C)
- PTMA (prothymosin alpha)
- RFX1 (regulatory factor X1)
- RTN3 (reticulon 3)
- TACC2 (transforming acidic coiled-coil containing protein 2)
- TADA3 (transcriptional adaptor 3)
- TALDO1 (transaldolase 1)
- TBC1D1 (TBC1 domain family member 1)
- TNFAIP8 (TNF alpha induced protein 8)
- TRMT13 (tRNA methyltransferase 13)
- VAPB (VAMP associated protein B and C)
- ZNF451 (zinc finger protein 451)
- ZNF839 (zinc finger protein 839)
- ZNF93 (zinc finger protein 93)
- ZSCAN12 (zinc finger and SCAN domain containing 12)
- ZSCAN5A (zinc finger and SCAN domain containing 5A)
- ZSWIM1 (zinc finger SWIM-type containing 1)
- ZYX (zyxin)
- ZZEF1 (zinc finger ZZ-type and EF-hand domain containing 1)

Down-regulated or lower (82):
- ABCC6 (ATP binding cassette subfamily C member 6)
- ACAA1 (acetyl-CoA acyltransferase 1)
- ACTB (actin beta)
- ACYP2 (acylphosphatase 2)
- AICDA (activation induced cytidine deaminase)
- AKR1C1 (aldo-keto reductase family 1 member C1)
- ALDH9A1 (aldehyde dehydrogenase 9 family member A1)
- ALDOA (aldolase, fructose-bisphosphate A)
- ANG (angiogenin)
- ARHGAP12 (Rho GTPase activating protein 12)
- ARHGAP25 (Rho GTPase activating protein 25)
- ARHGAP32 (Rho GTPase activating protein 32)
- ARHGAP33 (Rho GTPase activating protein 33)
- ARHGDIA (Rho GDP dissociation inhibitor alpha)
- ARHGEF3 (Rho guanine nucleotide exchange factor 3)
- ARID1A (AT-rich interaction domain 1A)
- ASAP3 (ArfGAP with SH3 domain, ankyrin repeat and PH domain 3)
- ASMT (acetylserotonin O-methyltransferase)
- ATF7IP (activating transcription factor 7 interacting protein)
- ATN1 (atrophin 1)
- ATP6V0C (ATPase H+ transporting V0 subunit c)
- ATP6V1D (ATPase H+ transporting V1 subunit D)
- ATXN7L1 (ataxin 7 like 1)
- BBS4 (Bardet-Biedl syndrome 4)
- BEND5 (BEN domain containing 5)
- CACNB2 (calcium voltage-gated channel auxiliary subunit beta 2)
- CAPN1 (calpain 1)
- CCL22 (C-C motif chemokine ligand 22)
- CDC16 (cell division cycle 16)
- CENPE (centromere protein E)
- CHIC2 (cysteine rich hydrophobic domain 2)
- CLCNKB (chloride voltage-gated channel Kb)
- CLEC1B (C-type lectin domain family 1 member B)
- CMKLR1 (chemerin chemokine-like receptor 1)
- COL2A1 (collagen type II alpha 1 chain)
- COMT (catechol-O-methyltransferase)
- COPZ2 (coat protein complex I subunit zeta 2)
- CREBBP (CREB binding lysine acetyltransferase)
- DENND3 (DENN domain containing 3)
- DOCK9 (dedicator of cytokinesis 9)
- DSP (desmoplakin)
- EHD1 (EH domain containing 1)
- EIF5A (eukaryotic translation initiation factor 5A)
- ELK4 (ETS transcription factor ELK4)
- EML3 (EMAP like 3)
- EPHA3 (EPH receptor A3)
- ESR1 (estrogen receptor 1)
- ETFB (electron transfer flavoprotein subunit beta)
- FOXD2 (forkhead box D2)
- FOXO4 (forkhead box O4)
- GLP2R (glucagon like peptide 2 receptor)
- GNAT1 (G protein subunit alpha transducin 1)
- GNPAT (glyceronephosphate O-acyltransferase)
- GTF2E2 (general transcription factor IIE subunit 2)
- GYG2 (glycogenin 2)
- H2BC8 (H2B clustered histone 8)
- HADHB (hydroxyacyl-CoA dehydrogenase trifunctional multienzyme complex subunit beta)
- HBB (hemoglobin subunit beta)
- HDLBP (high density lipoprotein binding protein)
- IL6ST (interleukin 6 cytokine family signal transducer)
- MPC2 (mitochondrial pyruvate carrier 2)
- NOTCH1 (notch receptor 1)
- NPY4R (neuropeptide Y receptor Y4)
- NTRK2 (neurotrophic receptor tyrosine kinase 2)
- NUMA1 (nuclear mitotic apparatus protein 1)
- OGFRL1 (opioid growth factor receptor like 1)
- PCM1 (pericentriolar material 1)
- PODNL1 (podocan like 1)
- PSMB10 (proteasome 20S subunit beta 10)
- PTPRF (protein tyrosine phosphatase receptor type F)
- RHOV (ras homolog family member V)
- RPA3 (replication protein A3)
- SKIC2 (SKI2 subunit of superkiller complex)
- SOX11 (SRY-box transcription factor 11)
- SPAG7 (sperm associated antigen 7)
- TMCO1 (transmembrane and coiled-coil domains 1)
- TMEM97 (transmembrane protein 97)
- TSPAN3 (tetraspanin 3)
- TUBB6 (tubulin beta 6 class V)
- TWF2 (twinfilin actin binding protein 2)
- USP1 (ubiquitin specific peptidase 1)
- ZNF669 (zinc finger protein 669)

Set: CPC002 HA1E 6H-aloisine a-10.0
